Gene list: Compensatory Suppression Accelerated Carcinogenesis GSE128707 1
Species: Mus musculus
Database: Enrichr library RNAseq Automatic GEO Signatures Mouse
Study: GSE128707
Set type: genes differentially expressed between conditions of a GEO RNA-seq study

Up-regulated or higher (250):
Abca13, Abcg1, Abhd5, Abtb1, Acadl, Acp3, Acsbg1, Adam8, Adpgk, Ak2, Als2cl, Anapc16, Ankrd16, Ankrd28, Anxa1, Anxa11, Arap2, Arg1, Arhgap19, Asprv1, Atp1b1, Atp6v0d2, B3gnt3, B4galnt4, Baiap3,
Bcl11b, Bcl2, Bltp1, Bnip3l, Bub1b, Camk4, Camp, Cblb, Cbx4, Cbx7, Ccdc125, Cd163, Cd177, Cd247, Cd28, Cd40lg, Cd6, Cd69, Cd84, Cd8a, Cd8b1, Cds2, Cdt1, Celsr3, Chil3,
Chil4, Cirbp, Cirsr, Cntrl, Coro7, CR936839.1, Crbn, Ctsl, Ctss, Cysltr2, Dach1, Ddhd1, Def6, Dennd2d, Dhrs7, Dnajc5, Dstn, Elf3, Ets1, Faah, Fabp5, Fbxo31, Fbxo32, Fcgr4, Fcho1,
Fkbp5, Fosl1, Frmd8, Galc, Gas2l3, Gata3, Gbp4, Gdap2, Gde1, Gfi1, Gkn3, Glul, Gm13237, Gm29216, Gpi1, Gpnmb, Gpr157, Gprin3, Gramd1b, Gsto1, H2-D1, H2-K1, H2-Q4, H2-Q5, H2-Q6,
H2-Q7, H3c7, Hgsnat, Hip1r, Hjurp, Hmgb2, Hmgb3, Hmgn2, Icos, Ifitm6, Ifnlr1, Ighj1, Iglc1, Iglv1, Il12rb1, Il17rb, Il18bp, Il18rap, Il2rb, Il7r, Inava, Incenp, Irf1, Itgb2l, Itk,
Izumo1r, Jph3, Kif13b, Kif21b, Kifc1, Klf5, Klf9, Klhl24, Klhl6, Klk8, Krt81, Lama5, Lat, Lck, Lcn2, Ldb1, Lgals3, Lonrf3, Lpxn, Ltf, Mapk13, Med16, Mertk, Mindy1, Mlxip,
Mmp7, Mmp8, Mob2, Mocs1, Mpc1, Ms4a8a, Mtm1, Mtmr1, Muc6, Myo5a, Naip1, Ncapg2, Nceh1, Neb, Net1, Ngp, Nlrc3, Npc1, Nrg2, Nt5dc1, Odf2, Ostm1, P2ry14, Padi4, Pals2,
Pdcd4, Pde1b, Peds1, Pglyrp1, Phkg2, Pik3ip1, Pink1, Pla2g7, Pnpla2, Pnpla7, Prkcq, Prmt2ip, Prom1, Prtn3, Ptpn22, Rab11fip4, Rab4a, Rad18, Rbm3, Rbm33, Retnla, Retnlg, Rflnb, Rgs1, Ric1,
Rnf125, Rnf169, Rnf26, S100a8, S100a9, Samd8, Sanbr, Satb1, Selenop, Septin1, Serinc3, Setd1a, Sgms2, Sh2d2a, Skap1, Slc12a2, Slc28a2, Slc2a3, Slc4a7, Slc66a3, Slc7a2, Slc9a4, Xdh, Speer1d, Spef2,
Spn, Sun2, Sytl3, Tacc3, Tbc1d2, Tdg, Tent5a, Themis, Tlk1, Tmem154, Tmem71, Tmprss2, Trac, Trp53inp1, Tsc22d3, Ttc39c, Ubash3a, Ubp1, Vcam1, Wdr62, Wdr91, Zap70, Zc3h6, Zfp777, Znrf1

Down-regulated or lower (250):
1700025G04Rik, Acat1, Ace, Acta2, Adam23, Adamts9, Adgrg5, Ahr, Alcam, Aldh7a1, Amy2b, Amz1, Angpt4, Aqp1, Arf4, Arhgap18, Arhgap22, Arhgap24, Arhgap32, Arhgef10, Armcx2, Armcx3, Arsi, Asph, Atf5,
Atf6, Atp8b1, B4galt4, B4galt5, Bahcc1, Basp1, Bcl2a1a, Bcl3, Bcr, Bicd2, Bmp3, Cachd1, Camkk1, Capn2, Card11, Cass4, Cbfa2t3, Ccdc102a, Ccdc88a, Ccl2, Ccl22, Ccnd1, Ccr2, Ccr7, Cd209a,
Cd209c, Cd300ld, Cd80, Cdh5, Chid1, Ciita, Ckb, Cldnd1, Clec11a, Clec14a, Clec4n, Clip2, Cnpy3, Col27a1, Col8a1, Cpeb2, Csf3r, Ctif, Ctnnd2, Cux1, Cx3cr1, Cxcl2, Cxcl3, Ddr1, Cr2,
Disc1, Dlg4, Dmd, Dock4, Dpp4, Dscam, Dusp16, Dysf, Dzip3, Ednrb, Egflam, Ehd1, Emilin2, Enpep, Fam13c, Fat4, Fcrl2, Fgd2, Filip1l, Flt3, Foxp3, Fscn1, Gask1a, GM10160, Gm19587,
Gng10, Golga3, Gpr132, Gpr35, Grk3, Gstm2, Hivep2, Hivep3, Hs6st2, Htr7, Hyou1, Icam1, Ifi202b, Ifi205, Ifit3, Ifitm1, Il13ra1, Il1b, Il1rap, Il1rn, Il23a, Il33, Ipo4, Itgax, Itih5,
Itpr1, Jam2, Kmo, Limd1, Lrrk1, Magt1, Marcksl1, Mefv, Meox2, Mest, Mlec, Mmrn2, Mtcl2, Mtmr4, Myadm, Myh11, Myo18a, Ncbp2, Ncr1, Ndrg1, Nectin1, Nes, Nfib, Nfkb2, Nfkbie,
Ngfr, Nicn1, Nod2, Nrg1, Nxpe5, Obsl1, Olfml2a, P4ha1, Pakap, Parm1, Parp1, Pde4b, Pde4dip, Pdgfd, Pgghg, Pid1, Pik3ap1, Pim1, Pira13, Plcb1, Plce1, Plod3, Plxna3, Plxnb2, Pnlip,
Pnma8b, Pofut2, Rbp4, Pou2f2, Pprc1, Prex2, Prkag2, Prr5l, Ptger3, Ptger4, Ptgs2, Ptprb, Pvr, Qng1, Rap2a, Rasgrp3, Rasip1, Rcan1, Relb, RP23-179K7.3, Rtn1, Sbno2, Sec24b, Sele, Selp,
Septin11, Sfrp2, Sh3pxd2a, Siglecf, Siglech, Slc2a1, Slc35f5, Slc37a2, Slc41a1, Slc8a1, Slfn5, Smox, Spice1, Srgap3, St8sia4, Steap4, Stip1, Stk38l, Stx16, Swap70, Sycp2, Synpo, Synpo2, Tagln, Tamalin,
Tgm2, Tle2, Tln2, Tlr5, Tm4sf1, Tpm4, Tppp3, Trim30d, Trio, Trps1, Tsga10, Tuba1a, Tubb6, Txnrd1, Ugt1a6b, Ushbp1, Vegfa, Vps13c, Vtn, Vwa1, Vwa5a, Wdfy4, Zfp366, Zfp710, Zhx2
